# PIK3CG DEB001 PC3 24H:BRD-K43149758-001-14-4:25

Organism: Homo sapiens
Source: KEA3, L1000FWD kinase drug targets library
Content: genes that change under drugs that target the kinase (L1000)

Genes (456):
ABCC1, ABCC4, ABHD4, ABLIM1, ACADVL, ACAT2, ACP3, ACVR1, ADA, ADGRG6, AHNAK2, ALCAM, ALDH1A1, ALDH1A3, ALOX5AP, ALPL, AMZ2, ANGPTL2, ANPEP, ANXA10, ANXA3, ANXA5, ARG1, ARG2, ARHGAP29,
ARHGDIB, ATF3, ATG3, AUTS2, AZGP1, BASP1, BBX, BCHE, BEX4, BMP2, BMP4, C7, CA12, CALB1, CALD1, CALHM2, CAMK2N1, CARMIL1, CAV1, CBR3, CCNB1, CCNI, CD24, CD36, CD79A,
CD84, CD93, CDH1, CDK2, CDKN1C, CDKN2A, CDV3, CEACAM5, CEACAM6, CEMIP, CFB, CHN1, CHST2, CIAPIN1, CLC, CLDN18, CLEC7A, CLIC4, CLOCK, CLU, CNOT2, COL15A1, COL17A1, COL4A5, COL5A2,
COL8A2, CPVL, CSGALNACT1, CTSE, CTSS, CTTN, CXCL12, CXCL13, CXCL14, CXCL8, CYB561, CYBRD1, CYP1B1, CYP4B1, DCBLD2, DCK, DCT, DCXR, DDX3Y, DEFA4, DIO2, DKK4, DLK1, DNAJA3, DNAJC6,
DPP4, DPT, DPYD, DSC1, DSC3, DSE, DSG3, DUSP5, E2F2, EFHD1, EGR2, EIF1AY, EIF4G1, ELMO1, ELOVL5, EMP2, EMP3, ENPP1, EPHB6, ETV1, FABP6, FADS1, FADS3, FAM120A, FBLN1,
FBXO11, FCER1A, FCN3, FERMT1, FEZ1, FGF13, FGFBP1, FGFR4, FGL2, FLG, FOSB, FOXG1, FTH1, FXYD3, G0S2, G6PD, GABBR2, GABRE, GABRP, GAS1, GATA2, GATA6, GCC2, GHR, GLUL,
GNA11, GNAI1, GOLT1B, GPR183, GPX2, GRB14, GRB7, GSE1, GTPBP8, GUCY1B1, H1-2, H2AC25, H2AC8, HACL2, HAL, HAT1, HBB, HDAC5, HLA-B, HMG20B, HOPX, HOXB2, HSP90AA1, HSPA8, HSPD1,
HTATIP2, HYAL1, IDO1, IFIT1, IFITM1, IFNGR1, IFRD2, IFT27, IGL, IGLL3P, IL1R1, IL1RN, IL36G, IQGAP1, ISYNA1, ITGA3, ITGA6, ITGAV, ITGB4, ITM2A, ITPRID2, IVNS1ABP, JPT1, JUP, KCTD12,
KDM5D, KIF14, KLF4, KLF5, KLF6, KLK10, KLK2, KLK3, KMO, KPNB1, KRAS, KRT14, KRT15, KRT6A, KYNU, LAMA3, LAMB1, LAMB3, LAMC2, LAMP3, LAPTM5, LEPROT, LGALS3BP, LIPG, LMO4,
LORICRIN, LOX, LPCAT1, LPP, LRRFIP1, LTF, LUM, LYZ, MAFF, MALL, MAN1A1, MAOB, MAP1A, MAP3K5, MAP3K8, MAP7, MARCHF1, MARCKS, MARCKSL1, MAST4, MBNL2, MDK, MED21, MET, MGLL,
MLXIP, MME, MMP7, MPO, MS4A1, MSLN, MSMB, MTSS1, MUC1, MYB, MYCN, MYO5C, NAV2, NBAS, NDNF, NDRG1, NEFL, NES, NFATC3, NFIB, NIBAN1, NKX3-1, NNMT, NOTCH3, NPY,
NR1H2, NR1H3, NR2C1, NR4A2, NRG1, NRGN, NRIP1, OBSL1, OPN3, P4HTM, PALLD, PAPSS2, PCCA, PCK1, PDE2A, PEG3, PEX11A, PGM3, PHLDA1, PID1, PIEZO1, PIK3C3, PLAAT3, PLIN2, PLPP3,
PLS3, POLR2I, POR, POU4F1, PPFIA1, PPIG, PPP2R3C, PPP2R5E, PPP3CB, PRAME, PRKAR2B, PRKCB, PROCR, PROM1, PRPF4, PRSS3, PSAP, PSENEN, PSMB8, PSMD2, PSTPIP2, PTHLH, PTPN11, PVALB, QKI,
QPRT, RAB25, RABGAP1L, RAC2, RALGDS, RARRES1, RBFOX2, RBP1, RCAN2, RDX, RELN, RETREG1, RFTN1, RGS4, RHOB, RND3, RNF128, RPL39L, RPS26, RUNX1T1, RXRA, RYBP, S100A12, S100A2, S100A7,
S100A8, S100A9, S100P, SCEL, SCGB2A1, SCNN1A, SDC1, SEC14L1, SEMA4C, SERPINB2, SERPINB5, SERPINB7, SERPINF1, SFN, SFRP1, SFTPB, SGK1, SGMS1, SH3GL3, SH3GLB2, SH3YL1, SHCBP1, SINHCAF, SLC16A1, SLC17A5,
SLC1A4, SLC22A4, SLC27A2, SLC2A3, SLC39A8, SLC5A6, SLC7A11, SLCO4A1, SLPI, SNX11, SOD2, SORL1, SORT1, SOSTDC1, SOX4, SPINK1, SPINT2, SPOCK1, SPOCK2, SPRED2, SPRR1A, SPRR1B, SPTSSA, SRPX, SRSF1,
SSPN, SST, ST6GAL1, STAG2, STUB1, SYT1, TACC3, TACSTD2, TCEAL9, TCF4, TCN1, TFAP2C, TFDP1, TFF1, TFF3, TFPI2, TGFBI, TGFBR2, THAP11, THBS1, TIMP3, TKTL1, TLR4, TMEM100, TMEM147,
TMEM158, TMSB15A, TNFAIP8, TNFSF10, TNNC1, TP63, TRAK1, TRIB2, TRIB3, TRIM2, TRIM29, TRIO, TSC22D1, TST, TTC39A, TUBA1A, TUBB2A, TXNIP, TYROBP, TYRP1, UCHL1, UGCG, VAMP8, VNN1, WNT5B,
YEATS4, ZBED2, ZEB1, ZNF124, ZNF331, ZNF589
